Fostamatinib (disodium hexahydrate)_SW480
Homo sapiens, Harmonizome dataset Tahoe Therapeutics Tahoe 100M Perturbation Atlas

Fostamatinib (disodium hexahydrate) perturbation in SW480 cell line (Tahoe Therapeutics)

Set type: drug perturbation
Association: gene-drug perturbation associations by differential expression of gene following drug perturbation
Measurement: gene expression by RNA-seq

Increased expression (100):
- DIAPH3 (diaphanous related formin 3)
- ESYT2 (extended synaptotagmin 2)
- BRWD3 (bromodomain and WD repeat domain containing 3)
- P4HA1 (prolyl 4-hydroxylase subunit alpha 1)
- MGAT5 (alpha-1,6-mannosylglycoprotein 6-beta-N-acetylglucosaminyltransferase)
- ETNK1 (ethanolamine kinase 1)
- FYN (FYN proto-oncogene, Src family tyrosine kinase)
- CD46 (CD46 molecule)
- TEAD1 (TEA domain transcription factor 1)
- H1-4 (H1.4 linker histone, cluster member)
- ABHD2 (abhydrolase domain containing 2, acylglycerol lipase)
- ZNF292 (zinc finger protein 292)
- ASAP2 (ArfGAP with SH3 domain, ankyrin repeat and PH domain 2)
- DDX17 (DEAD-box helicase 17)
- HELZ (helicase with zinc finger)
- SBF2 (SET binding factor 2)
- FANCI (FA complementation group I)
- PRELID2 (PRELI domain containing 2)
- LUC7L3 (LUC7 like 3 pre-mRNA splicing factor)
- RUNX1 (RUNX family transcription factor 1)
- ROBO1 (roundabout guidance receptor 1)
- LRCH1 (leucine rich repeats and calponin homology domain containing 1)
- AOPEP (aminopeptidase O (putative))
- WDFY2 (WD repeat and FYVE domain containing 2)
- RASSF6 (Ras association domain family member 6)
- ITPR2 (inositol 1,4,5-trisphosphate receptor type 2)
- KIZ (kizuna centrosomal protein)
- OGA (O-GlcNAcase)
- OXR1 (oxidation resistance 1)
- AP3B1 (adaptor related protein complex 3 subunit beta 1)
- SETD5 (SET domain containing 5)
- PPP2R2A (protein phosphatase 2 regulatory subunit Balpha)
- MBD5 (methyl-CpG binding domain protein 5)
- PCLO (piccolo presynaptic cytomatrix protein)
- RBM26 (RNA binding motif protein 26)
- VGLL4 (vestigial like family member 4)
- PDK3 (pyruvate dehydrogenase kinase 3)
- TNKS (tankyrase)
- ANKRD36 (ankyrin repeat domain 36)
- SEMA3A (semaphorin 3A)
- CCDC82 (coiled-coil domain containing 82)
- PDE8A (phosphodiesterase 8A)
- CTTN (cortactin)
- THOC2 (THO complex subunit 2)
- UBA6 (ubiquitin like modifier activating enzyme 6)
- ARHGEF12 (Rho guanine nucleotide exchange factor 12)
- USP3 (ubiquitin specific peptidase 3)
- MIS18BP1 (MIS18 binding protein 1)
- YEATS2 (YEATS domain containing 2)
- PCBP2 (poly(rC) binding protein 2)
- NSMF (NMDA receptor synaptonuclear signaling and neuronal migration factor)
- TMF1 (TATA element modulatory factor 1)
- BRWD1 (bromodomain and WD repeat domain containing 1)
- GCC2 (GRIP and coiled-coil domain containing 2)
- PLEKHA2 (pleckstrin homology domain containing A2)
- LRBA (LPS responsive beige-like anchor protein)
- ZFR (zinc finger RNA binding protein)
- PCCA (propionyl-CoA carboxylase subunit alpha)
- PRKRIP1 (PRKR interacting protein 1)
- PPP2R5C (protein phosphatase 2 regulatory subunit B'gamma)
- RICTOR (RPTOR independent companion of MTOR complex 2)
- EXOC1 (exocyst complex component 1)
- AFDN (afadin, adherens junction formation factor)
- RFWD3 (ring finger and WD repeat domain 3)
- MAP4K5 (mitogen-activated protein kinase kinase kinase kinase 5)
- FKBP9 (FKBP prolyl isomerase 9)
- FANCL (FA complementation group L)
- KIF18A (kinesin family member 18A)
- HP1BP3 (heterochromatin protein 1 binding protein 3)
- SFXN1 (sideroflexin 1)
- TRPC4AP (transient receptor potential cation channel subfamily C member 4 associated protein)
- APOLD1 (apolipoprotein L domain containing 1)
- PRAG1 (PEAK1 related, kinase-activating pseudokinase 1)
- G2E3 (G2/M-phase specific E3 ubiquitin protein ligase)
- ZNRF1 (zinc and ring finger 1)
- SKAP2 (src kinase associated phosphoprotein 2)
- TOX3 (TOX high mobility group box family member 3)
- RERE (arginine-glutamic acid dipeptide repeats)
- UBAC2 (UBA domain containing 2)
- MAPK14 (mitogen-activated protein kinase 14)
- KMT2C (lysine methyltransferase 2C)
- STK38 (serine/threonine kinase 38)
- VPS13C (vacuolar protein sorting 13 homolog C)
- POM121 (POM121 transmembrane nucleoporin)
- ANK3 (ankyrin 3)
- PFKFB4 (6-phosphofructo-2-kinase/fructose-2,6-biphosphatase 4)
- CEMIP (cell migration inducing hyaluronidase 1)
- MYH10 (myosin heavy chain 10)
- SRP54 (signal recognition particle 54)
- RPS6KA3 (ribosomal protein S6 kinase A3)
- METTL15 (methyltransferase 15, mitochondrial 12S rRNA N4-cytidine)
- CEP95 (centrosomal protein 95)
- MLLT10 (MLLT10 histone lysine methyltransferase DOT1L cofactor)
- SPRED2 (sprouty related EVH1 domain containing 2)
- RALGAPA2 (Ral GTPase activating protein catalytic subunit alpha 2)
- PTBP2 (polypyrimidine tract binding protein 2)
- CEMIP2 (cell migration inducing hyaluronidase 2)
- LRP5 (LDL receptor related protein 5)
- KIF4A (kinesin family member 4A)
- NDE1 (nudE neurodevelopment protein 1)

Decreased expression (100):
- HSP90AA1 (heat shock protein 90 alpha family class A member 1)
- TPT1 (tumor protein, translationally-controlled 1)
- RPL35A (ribosomal protein L35a)
- NKD1 (NKD inhibitor of Wnt signaling pathway 1)
- VCL (vinculin)
- TMSB10 (thymosin beta 10)
- RPS6 (ribosomal protein S6)
- GAPDH (glyceraldehyde-3-phosphate dehydrogenase)
- HSP90AB1 (heat shock protein 90 alpha family class B member 1)
- LDHA (lactate dehydrogenase A)
- PTMA (prothymosin alpha)
- CCND1 (cyclin D1)
- ROBO2 (roundabout guidance receptor 2)
- SLC5A3 (solute carrier family 5 member 3)
- EZR (ezrin)
- HSPD1 (heat shock protein family D (Hsp60) member 1)
- RPL23 (ribosomal protein L23)
- HNRNPA2B1 (heterogeneous nuclear ribonucleoprotein A2/B1)
- SLC2A3 (solute carrier family 2 member 3)
- INTS6 (integrator complex subunit 6)
- RPS24 (ribosomal protein S24)
- AHNAK (AHNAK nucleoprotein)
- CDH13 (cadherin 13)
- EGR1 (early growth response 1)
- SLC38A2 (solute carrier family 38 member 2)
- AKAP12 (A-kinase anchoring protein 12)
- HSP90B1 (heat shock protein 90 beta family member 1)
- PABPC1 (poly(A) binding protein cytoplasmic 1)
- ANXA2 (annexin A2)
- RPLP1 (ribosomal protein lateral stalk subunit P1)
- TPM4 (tropomyosin 4)
- MRPS6 (mitochondrial ribosomal protein S6)
- RPL31 (ribosomal protein L31)
- RPS8 (ribosomal protein S8)
- KRT18 (keratin 18)
- CDK6 (cyclin dependent kinase 6)
- RPL26 (ribosomal protein L26)
- HNRNPU (heterogeneous nuclear ribonucleoprotein U)
- HSPA5 (heat shock protein family A (Hsp70) member 5)
- FTL (ferritin light chain)
- PKM (pyruvate kinase M1/2)
- ANO1 (anoctamin 1)
- PHLDA1 (pleckstrin homology like domain family A member 1)
- SLC1A5 (solute carrier family 1 member 5)
- RPLP0 (ribosomal protein lateral stalk subunit P0)
- S100A10 (S100 calcium binding protein A10)
- LOC102724023 (glutamine amidotransferase class 1 domain containing 3B)
- CCT6A (chaperonin containing TCP1 subunit 6A)
- HMGA1 (high mobility group AT-hook 1)
- YWHAB (tyrosine 3-monooxygenase/tryptophan 5-monooxygenase activation protein beta)
- YBX1 (Y-box binding protein 1)
- TMSB4X (thymosin beta 4 X-linked)
- RPS19 (ribosomal protein S19)
- RPL12 (ribosomal protein L12)
- CANX (calnexin)
- KRT8 (keratin 8)
- MT2A (metallothionein 2A)
- SDK1 (sidekick cell adhesion molecule 1)
- VIM (vimentin)
- ENO1 (enolase 1)
- UBAP2 (ubiquitin associated protein 2)
- YWHAE (tyrosine 3-monooxygenase/tryptophan 5-monooxygenase activation protein epsilon)
- GNB1 (G protein subunit beta 1)
- RPL27A (ribosomal protein L27a)
- RBP1 (retinol binding protein 1)
- RPS13 (ribosomal protein S13)
- YWHAZ (tyrosine 3-monooxygenase/tryptophan 5-monooxygenase activation protein zeta)
- LOC112694756 (uncharaterized LOC112694756)
- ASPH (aspartate beta-hydroxylase)
- EIF4G2 (eukaryotic translation initiation factor 4 gamma 2)
- RPL11 (ribosomal protein L11)
- RPS25 (ribosomal protein S25)
- RPL38 (ribosomal protein L38)
- RPL5 (ribosomal protein L5)
- DDX5 (DEAD-box helicase 5)
- TUBA1B (tubulin alpha 1b)
- CBX3 (chromobox 3)
- HSPA8 (heat shock protein family A (Hsp70) member 8)
- SPDYA (speedy/RINGO cell cycle regulator family member A)
- KPNB1 (karyopherin subunit beta 1)
- RABGEF1 (RAB guanine nucleotide exchange factor 1)
- CALM2 (calmodulin 2)
- POTEF (POTE ankyrin domain family member F)
- EMP1 (epithelial membrane protein 1)
- EIF1 (eukaryotic translation initiation factor 1)
- RPL37 (ribosomal protein L37)
- S100A6 (S100 calcium binding protein A6)
- ANXA3 (annexin A3)
- RPL19 (ribosomal protein L19)
- TRMT11 (tRNA methyltransferase 11)
- SMURF2 (SMAD specific E3 ubiquitin protein ligase 2)
- HSPA9 (heat shock protein family A (Hsp70) member 9)
- NPM1 (nucleophosmin 1)
- RALY (RALY heterogeneous nuclear ribonucleoprotein)
- TPI1 (triosephosphate isomerase 1)
- DNAJC5 (DnaJ heat shock protein family (Hsp40) member C5)
- IARS1 (isoleucyl-tRNA synthetase 1)
- NFAT5 (nuclear factor of activated T cells 5)
- SQSTM1 (sequestosome 1)
- GMDS (GDP-mannose 4,6-dehydratase)
